Organism: Homo sapiens
Source: Enrichr library LINCS L1000 Chem Pert
Set type: genes differentially expressed after treatment with a drug or compound
Resource: https://clue.io/

Up-regulated or higher (123):
- ALKBH1 (alkB homolog 1, histone H2A dioxygenase)
- AQP3 (aquaporin 3 (Gill blood group))
- ARID4B (AT-rich interaction domain 4B)
- ATF3 (activating transcription factor 3)
- BAZ1A (bromodomain adjacent to zinc finger domain 1A)
- BCL3 (BCL3 transcription coactivator)
- BTG2 (BTG anti-proliferation factor 2)
- BTG3 (BTG anti-proliferation factor 3)
- CCN1 (cellular communication network factor 1)
- CCN2 (cellular communication network factor 2)
- CD52 (CD52 molecule)
- CD9 (CD9 molecule)
- CDC25A (cell division cycle 25A)
- CDC42EP3 (CDC42 effector protein 3)
- CDCA4 (cell division cycle associated 4)
- CDKN1A (cyclin dependent kinase inhibitor 1A)
- CDKN1B (cyclin dependent kinase inhibitor 1B)
- CDKN2AIP (CDKN2A interacting protein)
- CEBPG (CCAAT enhancer binding protein gamma)
- CEP135 (centrosomal protein 135)
- CGRRF1 (cell growth regulator with ring finger domain 1)
- CHIC2 (cysteine rich hydrophobic domain 2)
- CLASRP (CLK4 associating serine/arginine rich protein)
- CLGN (calmegin)
- CLPTM1 (CLPTM1 regulator of GABA type A receptor forward trafficking)
- CLU (clusterin)
- CNOT4 (CCR4-NOT transcription complex subunit 4)
- COCH (cochlin)
- CREB1 (cAMP responsive element binding protein 1)
- CSRP2 (cysteine and glycine rich protein 2)
- CYP1A1 (cytochrome P450 family 1 subfamily A member 1)
- DDIT3 (DNA damage inducible transcript 3)
- DHRS2 (dehydrogenase/reductase 2)
- DIABLO (diablo IAP-binding mitochondrial protein)
- DMXL2 (Dmx like 2)
- DNAJB2 (DnaJ heat shock protein family (Hsp40) member B2)
- DUSP5 (dual specificity phosphatase 5)
- EGR1 (early growth response 1)
- EGR2 (early growth response 2)
- EIF5 (eukaryotic translation initiation factor 5)
- EMP1 (epithelial membrane protein 1)
- EZH2 (enhancer of zeste 2 polycomb repressive complex 2 subunit)
- F13A1 (coagulation factor XIII A chain)
- F3 (coagulation factor III, tissue factor)
- FOLR1 (folate receptor alpha)
- FOS (Fos proto-oncogene, AP-1 transcription factor subunit)
- FOSL1 (FOS like 1, AP-1 transcription factor subunit)
- FOSL2 (FOS like 2, AP-1 transcription factor subunit)
- FOXO3 (forkhead box O3)
- GADD45A (growth arrest and DNA damage inducible alpha)
- GADD45B (growth arrest and DNA damage inducible beta)
- GATA2 (GATA binding protein 2)
- GCH1 (GTP cyclohydrolase 1)
- GEM (GTP binding protein overexpressed in skeletal muscle)
- GNAS (GNAS complex locus)
- H1-0 (H1.0 linker histone)
- H1-2 (H1.2 linker histone, cluster member)
- HOPX (HOP homeobox)
- HSPBAP1 (HSPB1 associated protein 1)
- IFRD1 (interferon related developmental regulator 1)
- IGF2BP2 (insulin like growth factor 2 mRNA binding protein 2)
- ING3 (inhibitor of growth family member 3)
- INPP1 (inositol polyphosphate-1-phosphatase)
- ISG20 (interferon stimulated exonuclease gene 20)
- JUN (Jun proto-oncogene, AP-1 transcription factor subunit)
- JUNB (JunB proto-oncogene, AP-1 transcription factor subunit)
- KDM5B (lysine demethylase 5B)
- KHDC4 (KH domain containing 4, pre-mRNA splicing factor)
- KRT13 (keratin 13)
- KRT14 (keratin 14)
- KRT17 (keratin 17)
- KRT5 (keratin 5)
- LRIF1 (ligand dependent nuclear receptor interacting factor 1)
- LTF (lactotransferrin)
- MAFF (MAF bZIP transcription factor F)
- MCOLN1 (mucolipin TRP cation channel 1)
- MX2 (MX dynamin like GTPase 2)
- NEAT1 (nuclear paraspeckle assembly transcript 1)
- NEMP1 (nuclear envelope integral membrane protein 1)
- NFKBIB (NFKB inhibitor beta)
- OSER1 (oxidative stress responsive serine rich 1)
- PAN2 (poly(A) specific ribonuclease subunit PAN2)
- PEA15 (proliferation and apoptosis adaptor protein 15)
- PEG3 (paternally expressed 3)
- PHLDA1 (pleckstrin homology like domain family A member 1)
- PKP1 (plakophilin 1)
- PMAIP1 (phorbol-12-myristate-13-acetate-induced protein 1)
- POLE2 (DNA polymerase epsilon 2, accessory subunit)
- PPM1D (protein phosphatase, Mg2+/Mn2+ dependent 1D)
- PPP1R15A (protein phosphatase 1 regulatory subunit 15A)
- PPP2R3C (protein phosphatase 2 regulatory subunit B''gamma)
- PTBP2 (polypyrimidine tract binding protein 2)
- RBKS (ribokinase)
- RELB (RELB proto-oncogene, NF-kB subunit)
- REV3L (REV3 like, DNA directed polymerase zeta catalytic subunit)
- RIOK3 (RIO kinase 3)
- RNF115 (ring finger protein 115)
- RRAGD (Ras related GTP binding D)
- RSRC2 (arginine and serine rich coiled-coil 2)
- S100A2 (S100 calcium binding protein A2)
- SCYL3 (SCY1 like pseudokinase 3)
- SERPINB2 (serpin family B member 2)
- SFN (stratifin)
- SIK3 (SIK family kinase 3)
- SNAPC1 (small nuclear RNA activating complex polypeptide 1)
- SOX9 (SRY-box transcription factor 9)
- SPINK2 (serine peptidase inhibitor Kazal type 2)
- SPRR1A (small proline rich protein 1A)
- SPRR1B (small proline rich protein 1B)
- TAF1D (TATA-box binding protein associated factor, RNA polymerase I subunit D)
- TBX3 (T-box transcription factor 3)
- TCF7L2 (transcription factor 7 like 2)
- TIPARP (TCDD inducible poly(ADP-ribose) polymerase)
- TJP2 (tight junction protein 2)
- TKTL1 (transketolase like 1)
- TSC22D2 (TSC22 domain family member 2)
- TUFT1 (tuftelin 1)
- WEE1 (WEE1 G2 checkpoint kinase)
- ZEB1 (zinc finger E-box binding homeobox 1)
- ZNF274 (zinc finger protein 274)
- ZNF302 (zinc finger protein 302)
- ZNF451 (zinc finger protein 451)
- ZNF804A (zinc finger protein 804A)

Down-regulated or lower (85):
- LXN (latexin)
- ITM2A (integral membrane protein 2A)
- IQGAP1 (IQ motif containing GTPase activating protein 1)
- HSPA1A (heat shock protein family A (Hsp70) member 1A)
- SLC39A6 (solute carrier family 39 member 6)
- PYCR1 (pyrroline-5-carboxylate reductase 1)
- ARPC1B (actin related protein 2/3 complex subunit 1B)
- IMPA2 (inositol monophosphatase 2)
- RNASET2 (ribonuclease T2)
- CA2 (carbonic anhydrase 2)
- PLOD1 (procollagen-lysine,2-oxoglutarate 5-dioxygenase 1)
- PSPH (phosphoserine phosphatase)
- PLBD1 (phospholipase B domain containing 1)
- AGR2 (anterior gradient 2, protein disulphide isomerase family member)
- ITGA4 (integrin subunit alpha 4)
- IDO1 (indoleamine 2,3-dioxygenase 1)
- CEACAM6 (CEA cell adhesion molecule 6)
- CBS (cystathionine beta-synthase)
- LITAF (lipopolysaccharide induced TNF factor)
- ALCAM (activated leukocyte cell adhesion molecule)
- MMP12 (matrix metallopeptidase 12)
- SLC39A8 (solute carrier family 39 member 8)
- EPRS1 (glutamyl-prolyl-tRNA synthetase 1)
- SLC4A4 (solute carrier family 4 member 4)
- TFPI2 (tissue factor pathway inhibitor 2)
- LDOC1 (LDOC1 regulator of NFKB signaling)
- MKNK2 (MAPK interacting serine/threonine kinase 2)
- TUBB (tubulin beta class I)
- CRIM1 (cysteine rich transmembrane BMP regulator 1)
- ESR1 (estrogen receptor 1)
- FAM114A1 (family with sequence similarity 114 member A1)
- GALNT12 (polypeptide N-acetylgalactosaminyltransferase 12)
- GNG11 (G protein subunit gamma 11)
- CDH1 (cadherin 1)
- COL4A1 (collagen type IV alpha 1 chain)
- MAP7 (microtubule associated protein 7)
- RGS2 (regulator of G protein signaling 2)
- TPD52L1 (TPD52 like 1)
- TBC1D4 (TBC1 domain family member 4)
- MOCOS (molybdenum cofactor sulfurase)
- DDIT4 (DNA damage inducible transcript 4)
- ANXA1 (annexin A1)
- TSPAN13 (tetraspanin 13)
- LBH (LBH regulator of Wnt signaling pathway)
- CA12 (carbonic anhydrase 12)
- STC1 (stanniocalcin 1)
- B3GNT1
- RAB40B (RAB40B, member RAS oncogene family)
- PTP4A2 (protein tyrosine phosphatase 4A2)
- IGFBP5 (insulin like growth factor binding protein 5)
- SCNN1A (sodium channel epithelial 1 subunit alpha)
- BCHE (butyrylcholinesterase)
- GNPTAB (N-acetylglucosamine-1-phosphate transferase subunits alpha and beta)
- DPYSL2 (dihydropyrimidinase like 2)
- ARL4C (ARF like GTPase 4C)
- HBB (hemoglobin subunit beta)
- TFF1 (trefoil factor 1)
- DEFB1 (defensin beta 1)
- PTGIS (prostaglandin I2 synthase)
- SEL1L3 (SEL1L family member 3)
- AKR1C3 (aldo-keto reductase family 1 member C3)
- PIK3C2B (phosphatidylinositol-4-phosphate 3-kinase catalytic subunit type 2 beta)
- FAM3C (FAM3 metabolism regulating signaling molecule C)
- SPP1 (secreted phosphoprotein 1)
- RARRES1 (retinoic acid receptor responder 1)
- GRAMD4 (GRAM domain containing 4)
- ALDH1A1 (aldehyde dehydrogenase 1 family member A1)
- PRKCB (protein kinase C beta)
- SUCLG2 (succinate-CoA ligase GDP-forming subunit beta)
- DOK4 (docking protein 4)
- CTSC (cathepsin C)
- SLC26A2 (solute carrier family 26 member 2)
- PON2 (paraoxonase 2)
- PIK3R1 (phosphoinositide-3-kinase regulatory subunit 1)
- RPS6KA2 (ribosomal protein S6 kinase A2)
- SELENBP1 (selenium binding protein 1)
- SIK1 (salt inducible kinase 1)
- ANXA4 (annexin A4)
- MUC16 (mucin 16, cell surface associated)
- IGFBP3 (insulin like growth factor binding protein 3)
- RFX5 (regulatory factor X5)
- PDZK1IP1 (PDZK1 interacting protein 1)
- LGR4 (leucine rich repeat containing G protein-coupled receptor 4)
- NME4 (NME/NM23 nucleoside diphosphate kinase 4)
- FCGBP (Fc gamma binding protein)

Gene list: LJP005 HCC515 24H-mitoxantrone-0.37
